# Genes Up-Regulated In Expression In 4 Wk Frataxin KO Friedreich Ataxia Mice GSE31208

Organism: Homo sapiens
Source: Enrichr library HDSigDB Human 2021
Set type: gene signatures collected for Huntington's disease research
Resource: https://www.hdinhd.org/

Genes (9):
MTHFD2, NPPB, ASNS, NMRK2, LGALS3, GDF15, CPXM2, BDH1, PHGDH

Study: GSE31208
